Leupeptin
Homo sapiens, Harmonizome dataset DeepCoverMOA Drug Mechanisms of Action

A peptide that has formula C20H38N6O4. (Chemical Entities of Biological Interest Ontology, CHEBI_6426)

Link: https://pubchem.ncbi.nlm.nih.gov/compound/72429
Set type: drug perturbation
Association: gene-small molecule associations by differential expression of gene following small molecule perturbation
Measurement: protein expression by mass spectrometry

High expression (99):
- VAV1 (vav guanine nucleotide exchange factor 1)
- NDFIP1 (Nedd4 family interacting protein 1)
- DNAH5 (dynein axonemal heavy chain 5)
- APOB (apolipoprotein B)
- TTLL4 (tubulin tyrosine ligase like 4)
- ITM2C (integral membrane protein 2C)
- DIPK1B (divergent protein kinase domain 1B)
- ABCA13 (ATP binding cassette subfamily A member 13)
- TM7SF3 (transmembrane 7 superfamily member 3)
- PIGH (phosphatidylinositol glycan anchor biosynthesis class H)
- CTSV (cathepsin V)
- IFNGR1 (interferon gamma receptor 1)
- NDFIP2 (Nedd4 family interacting protein 2)
- TSPAN3 (tetraspanin 3)
- ZNF414 (zinc finger protein 414)
- GINM1 (glycosylated integral membrane protein 1)
- RNF149 (ring finger protein 149)
- AEBP2 (AE binding protein 2)
- LRP10 (LDL receptor related protein 10)
- ACVR1B (activin A receptor type 1B)
- TMEM59 (transmembrane protein 59)
- PAH (phenylalanine hydroxylase)
- MFGE8 (milk fat globule EGF and factor V/VIII domain containing)
- ABCC9 (ATP binding cassette subfamily C member 9)
- BMPR1B (bone morphogenetic protein receptor type 1B)
- H2AC21 (H2A clustered histone 21)
- ITM2B (integral membrane protein 2B)
- CD63 (CD63 molecule)
- HNRNPU (heterogeneous nuclear ribonucleoprotein U)
- IL6ST (interleukin 6 cytokine family signal transducer)
- CPVL (carboxypeptidase vitellogenic like)
- WSB1 (WD repeat and SOCS box containing 1)
- HAS3 (hyaluronan synthase 3)
- TNFRSF10D (TNF receptor superfamily member 10d)
- LINGO1 (leucine rich repeat and Ig domain containing 1)
- TTYH2 (tweety family member 2)
- CERK (ceramide kinase)
- UGCG (UDP-glucose ceramide glucosyltransferase)
- H1-4 (H1.4 linker histone, cluster member)
- PRCP (prolylcarboxypeptidase)
- CST6 (cystatin E/M)
- NCOA4 (nuclear receptor coactivator 4)
- F2RL1 (F2R like trypsin receptor 1)
- IFI30 (IFI30 lysosomal thiol reductase)
- SLC16A6 (solute carrier family 16 member 6)
- PTPRS (protein tyrosine phosphatase receptor type S)
- TMEM200A (transmembrane protein 200A)
- F2R (coagulation factor II thrombin receptor)
- ENO1 (enolase 1)
- PLD3 (phospholipase D family member 3)
- FGFR4 (fibroblast growth factor receptor 4)
- TAX1BP1 (Tax1 binding protein 1)
- CTSA (cathepsin A)
- PDE9A (phosphodiesterase 9A)
- FGFR1 (fibroblast growth factor receptor 1)
- PLEKHB2 (pleckstrin homology domain containing B2)
- PLSCR1 (phospholipid scramblase 1)
- GAPDHS (glyceraldehyde-3-phosphate dehydrogenase, spermatogenic)
- RPL13 (ribosomal protein L13)
- MT1L (metallothionein 1L (pseudogene))
- APOE (apolipoprotein E)
- NBR1 (NBR1 autophagy cargo receptor)
- WWC3 (WWC family member 3)
- IFITM3 (interferon induced transmembrane protein 3)
- TYRO3 (TYRO3 protein tyrosine kinase)
- TGFBR1 (transforming growth factor beta receptor 1)
- MFAP3L (microfibril associated protein 3 like)
- RYK (receptor like tyrosine kinase)
- BACE2 (beta-secretase 2)
- RPL31 (ribosomal protein L31)
- UNC5B (unc-5 netrin receptor B)
- FBN3 (fibrillin 3)
- AREG (amphiregulin)
- STC2 (stanniocalcin 2)
- PPP3CB (protein phosphatase 3 catalytic subunit beta)
- RPS20 (ribosomal protein S20)
- RPL10 (ribosomal protein L10)
- SLC7A2 (solute carrier family 7 member 2)
- GM2A (ganglioside GM2 activator)
- SLC1A5 (solute carrier family 1 member 5)
- CLN3 (CLN3 lysosomal/endosomal transmembrane protein, battenin)
- EZR (ezrin)
- STOM (stomatin)
- TSPAN5 (tetraspanin 5)
- FAT3 (FAT atypical cadherin 3)
- YBX3 (Y-box binding protein 3)
- RNF167 (ring finger protein 167)
- RPL6 (ribosomal protein L6)
- KMT2B (lysine methyltransferase 2B)
- SLC6A17 (solute carrier family 6 member 17)
- MYRF (myelin regulatory factor)
- ZNF317 (zinc finger protein 317)
- ZDHHC20 (zDHHC palmitoyltransferase 20)
- RPL26 (ribosomal protein L26)
- APLP2 (amyloid beta precursor like protein 2)
- GID8 (GID complex subunit 8 homolog)
- HSPA8 (heat shock protein family A (Hsp70) member 8)
- COX4I1 (cytochrome c oxidase subunit 4I1)
- EIF4EBP1 (eukaryotic translation initiation factor 4E binding protein 1)

Low expression (97):
SBSN, DNAH12, PIP, CREB3L2, DAP, CECR2, KCTD17, HGFAC, CLK4, BBS10, DRC4, SMAP1, KIAA1210, DNAJB9, ZNF264, PDE2A, ENC1, OSBPL7, DEDD, XRCC5, TAF10, CHN1, C18orf32, LAMC2, ZFP36,
RECK, SARDH, CCDC66, FSTL3, USP19, UBE2E2, RMDN2, KMT2C, NAA38, LYST, SLC26A6, KANK3, ALG10B, PCLO, SRXN1, BCL6, PCBD2, PLEKHH1, TANK, PLK4, YAF2, ORMDL1, FMNL1, CPEB3, RNF41,
HBA1, ZNF776, SKIL, RGN, PLEKHG1, RAB5IF, ZNF777, NFKBIA, AASDH, TCOF1, ANKRD44, COQ5, MGMT, SLC35B3, SERPINB8, SIAH1, EIF5A2, ATG2B, RFNG, LMF1, GEM, FKRP, PSMC1, SPTA1, AGAP2,
ABHD13, ACTBL2, CCDC158, PWWP3A, RWDD3, RAB26, TRMT2B, ZNF236, ZKSCAN8, PKHD1, NOP16, ZNF48, ARL6IP6, ZNF518A, CFAP418, BCORL1, CDKN1B, ELOF1, LRFN3, CYP24A1, ABHD4, BRD3
